Set: Prednisone-68 mg/kg in CMC-Rat-Kidney-1d
Species: Rattus norvegicus
Database: Enrichr library DrugMatrix
Set type: genes differentially expressed in rat or human cells and tissues after a compound
Resource: https://ntp.niehs.nih.gov/drugmatrix/

Up-regulated or higher (297):
Ankfy1, Retsat, Herpud1, Cd74, Erlin1, Vamp2, Hp, Pts, Manba, Tdrd7, RGD1564906, Psmb3, Fam76a, Stat1, Spp2, Nrep, Mmp2, Arf4, Dgkg, Chd1l, Spats2, RGD1563521, Trim27, Tmem176a, Serping1,
Hao2, Pabir1, Rpl6, Ifit2, Rnf19a, Bckdhb, Cstb, LOC302085, Ifit3, Zfp36l1, Bcas2, Hmga2, Id3, Qprt, Secisbp2l, Sert1, Dnpep, Agxt2, Rin2, Tacr1, Pgam1, Ces1c, Lage3, Ankrd37, Dusp2,
Cd63, Sft2d1, Mgat1, Swi5, Cops4, Gsta2, Mtarc2, Acox1, Nedd8, Inmt, Abi1, Shisa5, Hspa5, Pttg1ip, Mob4, Psma5, Gclm, Sptbn1, Cmtr1, Hprt1, Cycs, Atp5f1a, Hnmt, Abhd17c, Gstm1, Gsta3,
Grhpr, Jun, Cryab, Prdx1, Nherf1, Per1, Tmem134, Psme1, Fxyd2, Gstp1, Psmd2, Cops9, Ptgds, Ibsp, Rarres2, Slc25a30, Gadd45a, Rab11a, C1qc, Pnpt1, Nfe2l2, Folr1, Dohh, Cyp4a8, Eef2,
Ddx6, Psmb7, Gpr21, Slc27a2, Gpc1, Btbd2, Larp4b, Ube2l6, Atp6v1c1, Slc7a12, Epcam, Prkra, Parp14, Tceal9, Cryz, Cxxc5, Wfdc2, Dpp4, Fat1, Anpep, Ggh, Psmb9, Mrpl16, Dusp7, Psmd6,
Dst, Gal, Serpina3c, Galnt11, Tff3, Irf7, Fzd5, Pck1, Gucy1b2, Smad5, Trex1, Enpep, Cxcl11, Galnt2, Cmpk2, Abcb6, Tmem252, Hacl1, Proc, Pcbp1, Med1, Fcgr3a, Tmem14c, Slc38a2, Psme2,
Ezr, Cyp2e1, Tmem51, Fbxo9, Akr7a3, Odc1, Rheb, Igsf11, Atp5mc3, Oasl, Ripk4, Pacc1, Papss1, Cxcl10, Usp2, Cnp, Gc, Popdc2, Bri3, Vps25, Tpt1, Glul, Tmlhe, Uty, Bhlhe41,
Rsad2, Banf1, Marchf6, Slc22a1, Cdc42, Prss8, Pgcka1, Mpc1, Apoc1, Uso1, Pecr, Rps20, Nr1h4, C2, Pccb, Tsc22d4, Cox5a, Aif1, Rack1, Slc37a4, Bex3, Etnk1, Nudt16l1, Prlr, Vapb,
Glod5, Ndel1, Fmo1, Adamts1, C1h19orf12, Zbtb7a, Nat8f3, Slc17a5, Chd4, Plac8, Osgin1, Tyrobp, Eif4a1, Id1, C1qa, Stat2, Oas1k, G0s2, Ube2b, Tmem150a, Use1, Rpl10, Nsmaf, Alb, Sp110,
Gbp2, LOC100910973, Rab29, Ugdh, Rnf114, Kgd4, Cldn3, Adora3, Psma2, Vps51, Tob2, HIST1H4B, Akr1a1, Spats2l, Rpl39, Mccc1, Nlgn2, Shfl, Plpp2, Eif5, Tst, Usp18, Cx3cl1, Rps6, Ciapin1,
C13h1orf115, Jade1, Samd9, Rdh16, Mgat3, Rufy3, Pklr, Stk38, Oplah, Stt3b, Helz2, Sik1, Cert1, Atp2b1, Lrp2, Eif2s1, Alad, Smndc1, Ncbp1, Lamp1, Irf9, Tbca, Grn, Nr1d2, Calm3,
Sypl1, Acy1, Slc25a25, Sgta, Acsm2, Clcn1, Rps11, Cdv3l1, Ascc3, Cideb, Ldha, Psmb10, Map2k1, Ube2j2, Adi1, Rbis, Pyroxd2, Hspa8, Ccl2, Lgals3bp, Parp9

Down-regulated or lower (303):
Dus1l, Sparc, Hipk1, Terf2, Map4k3, Snx3, Ndufb11, Rpl29, Ethe1, Rtl8a, Gdi2, Apoe, Echs1, Hadhb, Slc38a3, Atp6v1a, Prps1, Klc1, Lamp2, Sult1a1, Emc3, Bgn, Rpsa, LOC690109, Nr1h2,
Rpl10a, Rnasek, Wdr1, Cdo1, Slc39a8, Hnrnpa1, Atp6v1f, Nit1, Timm8a1, Galm, Mrpl9, Sdhd, Slc16a1, Txn1, Fth1, Hoga1, Pdk2, Iah1, Ccdc47, Fkbp5, Pcca, Etfb, Nek7, Flna, Tm9sf2,
Atp1b1, Aadat, Atp5po, Wnk1, Btbd1, Retreg1, Sorbs1, Canx, Eln, Comt, Cotl1, Sec11a, Ndufa5, Cwc27, Ahcy, Umod, Pgk1, Prodh2, Apcs, Acp5, Atp6v0b, Clpx, Srsf11, Alas2, Cnot8,
Cltrn, Pmpca, Guk1, Dhtkd1, Kmt5a, Clec4a3, Sephs1, Dram2, Mrps16, Grpel1, Faap24, Ppfibp1, Igfbp3, Rps17, Mknk1, Rb1, Cul3, Rps3a, Rpl32, Csrp1, Gclc, Plekha1, Dennd6a, Micos10, Ldhb,
Rab17, Atp5pb, Ldhd, Mif, Mtch2, Eef1b2, Psenen, Lhpp, Msrb1, Glyatl2, Slc22a2, Cmbl, Pah, Tsc22d3, Gpx3, Sparcl1, S100a4, Uck1, Atp5mc2, Selenof, Aifm1, Stmp1, Tnc, Chpt1, Spp1,
Fmo3, Yme1l1, Rps8, Ppp2r1b, Defb1, Ehhadh, Arf5, Slco1a1, Calm2, Tubb4b, Ndufb10, Inpp5f, Cmpk1, Hbp1, Nop10, Sdf4, Vdac3, Klk1b3, Gstt3, Wbp2, Fam20c, Tgoln2, Ctbp1, Cnn3, Acaa2,
Tmbim6, Stard7, Sesn1, Trappc13, Slc4a4, Msantd4, Mrps7, Tmem218, Ppp1r18, Psat1, Pfdn5, Slc25a10, Rai14, Pitpnb, Acadl, Wdfy1, Atp5mc1, Prc1, Prr13, Aldh6a1, Haao, Ndufb8, Sult1c2a, Nup153, Hif1a,
Ppp1r1a, Septin9, Rmnd5a, Ctsd, Phb2, Fhl1, Msmo1, Atp5mf, Mrfap1, Arhgap11a, Mrpl28, Idh3a, Nudt4, S100a1, Son, Zfx, Dlat, Immt, Pbld1, Ndufs2, Tuba1b, Slc19a1, Psph, Ccl6, Oxa1l,
Ybx1, Nnt, Rhoa, Sephs2, Snx5, LOC685548, Hsbp1, Nit2, Hspe1, Bpnt1, Rpl23, Ndufa3, Ivd, Snw1, Serp1, Prph, Ubqln1, Ndufb5, Perp, Ddc, Gabarap, Tagln, Ptprj, Tfrc, Chchd3,
Hmgn1, Cox7b, Tubb5, Cpeb4, Kansl2, Anp32a, Ppp2cb, Tspan1, Hmgb2, Stmn1, C1qbp, Rbp1, Atp6v0e2, C1h11orf58, Selenop, Ndufa10l1, Sdcbp, Tpm4, Rida, Pgrmc1, Itgb1, Sod1, Calb1, Hypk, RGD1561181,
Atp6ap2, Gnpnat1, Babam2, Col4a1, Col6a3, Abca2, Cfl1, Dstn, Lgalsl, Taldo1, Isyna1, Zfp524, Acadm, Ndrg1, Lactb2, Tcp1, Tsen34, Rbm39, Pcolce, Klf9, Tsc22d1, Plekhb2, Pfdn1, Nme2, Ren,
Alcam, Cxcl12, Rps19, Igfbp5, Rpl12, Lrpap1, Aspa, Prelid1, Coa5, Bmal1, Tagln2, Egf, Fads1, Crat, Fah, Dio1, Uqcrh, Acta2, Hadh, Mdh2, Atp5f1d, Atp5f1c, Apoo, Tpcn1, Lypla1,
Kank1, Akr1b1, Hnrnpk
